# CPC015 MCF7 6H-gw 1929-10.0

Organism: Homo sapiens
Source: Enrichr library LINCS L1000 Chem Pert
Set type: genes differentially expressed after treatment with a drug or compound
Resource: https://clue.io/

Up-regulated or higher (15):
- ADAMTS8 (ADAM metallopeptidase with thrombospondin type 1 motif 8)
- TNFAIP8 (TNF alpha induced protein 8)
- ADAM17 (ADAM metallopeptidase domain 17)
- CIB2 (calcium and integrin binding family member 2)
- RAB27A (RAB27A, member RAS oncogene family)
- IGHM (immunoglobulin heavy constant mu)
- ANKRD12 (ankyrin repeat domain 12)
- ASPN (asporin)
- PYY (peptide YY)
- CASKIN2 (CASK interacting protein 2)
- KLHL35 (kelch like family member 35)
- FPGS (folylpolyglutamate synthase)
- CLN3 (CLN3 lysosomal/endosomal transmembrane protein, battenin)
- EP300 (EP300 lysine acetyltransferase)
- CD81 (CD81 molecule)

Down-regulated or lower (2):
- CCDC92 (coiled-coil domain containing 92)
- AGL (amylo-alpha-1,6-glucosidase and 4-alpha-glucanotransferase)
